CRCGN009_HEPG2_24H:E05
Homo sapiens, Harmonizome dataset Carcinogenome Chemical Perturbation Carcinogenicity Signatures

norethindrone 1.29 um perturbation at 24 h in HEPG2 (Carcinogenome)

Set type: small molecule perturbation
Association: gene-small molecule perturbation associations by differential expression of gene following small molecule perturbation
Measurement: gene expression by L1000 assay

Increased expression (61):
- PEX11A (peroxisomal biogenesis factor 11 alpha)
- PRR15L (proline rich 15 like)
- AMDHD2 (amidohydrolase domain containing 2)
- MAMLD1 (mastermind like domain containing 1)
- CLPX (caseinolytic mitochondrial matrix peptidase chaperone subunit X)
- INPP4B (inositol polyphosphate-4-phosphatase type II B)
- NOTCH1 (notch receptor 1)
- UBQLN2 (ubiquilin 2)
- EVL (Enah/Vasp-like)
- HLA-DRA (major histocompatibility complex, class II, DR alpha)
- RAB11FIP1 (RAB11 family interacting protein 1)
- NOL3 (nucleolar protein 3)
- GPER1 (G protein-coupled estrogen receptor 1)
- NOSIP (nitric oxide synthase interacting protein)
- GSTZ1 (glutathione S-transferase zeta 1)
- VGLL4 (vestigial like family member 4)
- TRAK2 (trafficking kinesin protein 2)
- JADE2 (jade family PHD finger 2)
- CYCS (cytochrome c, somatic)
- FBXO17 (F-box protein 17)
- DCUN1D4 (defective in cullin neddylation 1 domain containing 4)
- RRAS2 (RAS related 2)
- FSD1 (fibronectin type III and SPRY domain containing 1)
- DYRK3 (dual specificity tyrosine phosphorylation regulated kinase 3)
- PSMG1 (proteasome assembly chaperone 1)
- TTC23 (tetratricopeptide repeat domain 23)
- CADM4 (cell adhesion molecule 4)
- SFTPB (surfactant protein B)
- CD40 (CD40 molecule)
- SIRT3 (sirtuin 3)
- VPS28 (VPS28 subunit of ESCRT-I)
- RXYLT1 (ribitol xylosyltransferase 1)
- LOC128966622 (putative protein N-methyltransferase FAM86B2)
- PCSK1N (proprotein convertase subtilisin/kexin type 1 inhibitor)
- SCN3A (sodium voltage-gated channel alpha subunit 3)
- TOLLIP (toll interacting protein)
- BEAN1 (brain expressed associated with NEDD4 1)
- GATA2 (GATA binding protein 2)
- RWDD2A (RWD domain containing 2A)
- WDR91 (WD repeat domain 91)
- GPR17 (G protein-coupled receptor 17)
- SEMG1 (semenogelin 1)
- MIA (MIA SH3 domain containing)
- TIMM9 (translocase of inner mitochondrial membrane 9)
- SEMG2 (semenogelin 2)
- APOA1 (apolipoprotein A1)
- P2RX7 (purinergic receptor P2X 7)
- CMA1 (chymase 1)
- BPHL (biphenyl hydrolase like)
- HCFC2 (host cell factor C2)
- MMP1 (matrix metallopeptidase 1)
- MYOT (myotilin)
- MYF6 (myogenic factor 6)
- CRYGC (crystallin gamma C)
- FTCD (formimidoyltransferase cyclodeaminase)
- GNAI2 (G protein subunit alpha i2)
- LINS1 (lines homolog 1)
- ARMCX6 (armadillo repeat containing X-linked 6)
- TNIP1 (TNFAIP3 interacting protein 1)
- GNAI1 (G protein subunit alpha i1)
- NMUR1 (neuromedin U receptor 1)

Decreased expression (27):
PCNA TRIB3 ISOC1 HACD3 ITFG1 CDKN1B GOLT1B TP53BP2 IARS2 ST6GALNAC2 MAPK13 CASP7 CTNND1 NRIP1 ZMIZ1 PKIG FIS1 SNX11 ERMP1 RALA TVP23B CST7 ACYP1 PCDH17 UPK2
FUBP3 IFNGR1
